Nrl Deficiency mouse GSE8972 sample 657
Mus musculus, Enrichr library Gene Perturbations from GEO

Study: GSE8972
Set type: genes differentially expressed after knockdown, knockout, mutation or overexpression of the named gene
Resource: http://www.ncbi.nlm.nih.gov/geo/

Up-regulated or higher (302):
Abca1, Acbd6, Ackr1, Acly, Actb, Actg1, Adcy2, Adprh, Adrb1, Akirin2, Alad, Anapc5, Anp32b, Apbb1, Apoe, App, Arid3b, Arln, Arpc2, Atp5if1, Atp6v0b, Atp6v0c, Atp6v0d1, Atp6v1g1, Bcat1,
Bmi1, Brk1, Bsg, Btg2, Bud31, Calm1, Calm3, Camk2b, Casp7, Cbx4, Cbx6, Cckbr, Cct7, Cd24a, Cd99, Cdk2ap1, Chd4, Chgb, Cited1, Ckb, Clic4, Clmb, Clpb, Cltb, Cmtr1,
Cnga3, Cox6a1, Cryaa, Cryba1, Crygc, Cryge, Crym, Csnk1e, Ctbp1, Ctnnb1, Ctsd, Cuedc1, Cxxc5, D430019H16Rik, Dad1, Dbi, Dbndd2, Dctn3, Ddx39b, Dolpp1, Dscaml1, Dynll1, Ece1, Eef1a1, Eef2,
Eftud2, Egln1, Eif1, Eif2s3x, Eif3b, Eif3c, Eif3l, Elob, Elovl2, Epha8, Erdr1x, Erh, Fabp7, Fkbp1a, Fkbp4, Gabarap, Gabrg2, Gas2, Glo1, Gm11353, Gm11847, Gm15772, GM20341, Gm3724, Gnai2,
Gnai3, Gnas, Gnat2, Gnb2, Gnb3, Gngt2, Gstm5, Guca1a, Gzmm, H1f0, H2ac6, H2af-ps2, H2bc21, H3c3, H3f3a, H3f3b, Higd2a, Hint1, Hk1, Hmgb3, Hnrnpa2b1, Hnrnph1, Hnrnpl, Hopx, Hr,
Hsp90ab1, Htra1, Ifitm10, Imp3, Inppl1, Jam3, Jpt1, Jund, Kdelr1, Ldb1, LOC674800, Lrrc59, Lta4h, Maged1, Maged2, Map1lc3b, Map6, Mapk6, Marcks, Marcksl1, Matr3, Mdh2, Med27, Mef2d, Mettl9,
Mfge8, Mfng, Mgst3, Midn, Morf4l2, Mylk, Myt1, Neurod4, Nfkb1, Nnat, Nomo1, Nop10, Npm1, Nrcam, Nt5dc2, Nutf2, Ogt, Olfm1, Opn1sw, Pabpc1, Parp2, Pcbp4, Pcdha2, Pcp2, Pdha1,
Pgap4, Plekhb2, Pnp, Polr1h, Polr2g, Ppia, Ppp1cc, Ppp1r14b, Ppp2r5d, Prdx1, Rax, Prnp, Psma2, Psma4, Psma6, Psmb3, Psmc2, Ptma, Ptms, Ptpn21, Ptprs, Rab18, Rack1, Ran, Rbm3,
Rcan1, Rev3l, Rnd2, Rnf141, Rpl10, Rpl13, Rpl18, Rpl19, Rpl21, Rpl23a, Rpl27a-ps4, Rpl28, Rpl3, Rpl34, Rpl36, Rpl37, Rpl41, Rpl5, Rpl6, Rpl7, Rpl7a, Rpl8, Rplp0, Rplp1, Rps10,
Rps15a, Rps16-ps2, Rps18-ps6, Rps19, Rps2, Rps23, Rps24, Rps26, Rps27a, Rps28, Rps3a1, Rps5, Rps6, Rps7, Rsl24d1, Rtn1, Rxrg, Sall3, Sat1, Scg3, Sec13, Sec23a, Sec61b, Sec61g, Selenof,
Selenoh, Selenot, Sez6, Sgce, Slc22a17, Slc25a4, Slc38a10, Slc6a6, Smim14, Snrpd2, Snrpe, Sox4, Sptssa, Sqstm1, Srebf1, Srsf2, Ssr1, Ssrp1, St3gal3, St3gal5, Stmn1, Tfap2b, Tle3, Tmem160, Tmem176b,
Tmem205, Tmsb10, Tmsb4x, Tnfsf9, Tpi1, Tpst1, Tpt1, Trappc2l, Trim28, Tspan9, Ttc3, Tuba1a, Tuba1c, Tubb2a, Tubb3, Tubb5, Unc119b, Uqcc2, Vamp4, Vps28, Wwc1, Xist, Ybx1, Ywhaz, Zc3h14,
Zdhhc14, Zfp706

Down-regulated or lower (298):
1810009A15Rik, 4833420G17Rik, 6430706D22Rik, Abca4, Abcd3, Abcf1, Abhd14a, Acaa1a, Aco2, Acvr2b, Adcy6, Agrn, Ahcyl1, AI503316, Akap1, Aldoa, Aldoc, Alpl, Ankrd33b, Ap1b1, Ap2a2, Ap2m1, Ap4s1, Arhgef25, Arl2bp,
Arl3, Arl6ip1, Atf4, Atg16l1, Atp1a1, Atp1b3, Atp5mj, Atp6v0e2, AW549877, B4galt1, Basp1, Bbs9, BC023829, BC094435, Bin1, C1qc, Ca2, Cacnb2, Cadm1, Calb2, Camsap1, Ccna2, Ccndbp1, Cd164, Cd276,
Cdr2, Cerk, Cfl1, Chchd10, Clk1, Cnga1, Cnot1, Cog6, Col17a1, Copa, Cox6c, Cox7c, Cpe, Cpt1a, Crx, Cst3, Cstpp1, Ctsf, Cul3, Cul4a, Cyc1, Cyth2, Dalrd3, Dctn1, Dctn5,
Ddah2, Ddb1, Ddhd1, Ddit4, Desi1, Dlg1, Dlg4, Dnm1, Dnttip2, Drd4, DXErtd242e, Dync1h1, Dynlt1a, Rho, Eef1a2, Eno1b, Entpd4, Epb41, Epb41l2, Epn1, Esd, Ext1, Fam107b, Fam120a, Fam3c,
Flcn, Fryl, Fth1, Ftl1-ps2, Rufy3, Gabbr1, Gadd45a, Gapdh, Gas5, Gas6, Get4, Ghitm, Gldc, Gm10221, GM19558, Gm4354, Gm6570, Gnat1, Gnaz, Gnb5, Gpi1, Grina, Gsk3a, Gstp1, Hif1a,
Hmgn1, Hmgn2-ps1, Hsp90aa1, Ier3, Itm2c, Itpk1, Jarid2, Kcnb1, Kdm3b, Kpna3, Lamp1, Nrl, Ldha, Lgmn, Llgl2, Lmo1, Map4k3, Map7, Max, Mbnl1, Med22, Meg3, Mif4gd, Mir686, Mknk1,
Mlf2, Mt3, Myo7a, Nav2, Ndrg1, Ndrg3, Ndrg4, Ndufb5, Ndufb9, Ndufs2, Ndufv1, Neurod1, Npepps, Npy, Nrep, Nt5e, Oaz1-ps, Opn1mw, Ormdl3, Otud7b, Oxct1, Pcbp2, Pcsk1n, Pcsk2, Pdc,
Pde6a, Pde6b, Pde6g, Pfkl, Pgam1, Pgk1, Phc2, Phxr5, Pias3, Pigs, Pip4k2c, Pisd, Pitpnm1, Pkig, Pkm, Pla2g7, Plk3, Plxna2, Pmm1, Pnkd, Pnrc2, Polr2k, Ppef2, Ppp2r2b, Ppp2r5c,
Prkab1, Prom1, Prph2, Psd, Ptov1, Ptp4a3, Qars1, Rab28, Rab5if, Ramp3, Rbfox2, Rcan3, Rcvrn, Reep6, Rhot1, Rhpn1, Rnf10, Rnf145, Rnf167, Sag, Rom1, Rpl10a, Rps11, Rps6ka2, Rraga,
Rrp1b, Rs1, Rsrp1, Saraf, Scarb1, Sdhd, Sem1, Senp3, Siah1a, Sirpa, Sirt2, Slc25a25, Slc27a1, Slc2a1, Slc44a1, Slc4a3, Slc4a7, Smdt1, Smpd2, Snap25, Sncb, Snhg6, Snrk, Snrpb, Snta1,
Spock2, Srst, Ssu72, Stard7, Stom, Stx3, Stxbp1, Sun1, Tcp11, Timm44, Tmem106c, Tmem229b, Tmem230, Tnfsf12, Tnpo1, Tnpo2, Tpp1, Trafd1, Trp53inp2, Tspan7, Tspyl4, Tubb4a, Tulp1, Txn2, U2af2,
Ubc, Unc119, Uqcr10, Uqcrc1, Uqcrh, Uqcrq, Usp19, Usp33, Vipr2, Vopp1, Vps37c, Vrk3, Vtn, Wbp1, Wbp2, Wdtc1, Ybx3, Yipf3, Zc3h3, Zdhhc16, Zfp322a, Zfp36l2, Zfp385a
